Genes Down-Regulated In R6/1 Treated With PLX3397 Vs Vehicle Treated WT Mice GSE136158
Mus musculus, Enrichr library HDSigDB Mouse 2021

Study: GSE136158
Set type: gene signatures collected for Huntington's disease research
Resource: https://www.hdinhd.org/

Genes (331):
Aars2 Abca9 Abcc3 Abhd17a Abi3 Acot4 Adgre1 Adora3 Adra1d Adrb2 Agap3 Aif1 Ak5 Akna Alox5 Alox5ap Anxa1 Anxa11 Anxa3 Apbb1ip Apobr Arc Arf5 Arhgap22 Arhgap30
Arhgap45 Arhgap9 Arhgdig Arl11 Arpc1b Atp6v0c Bank1 Bhlhe22 Bin2 Blnk Bmf Bok Bri3 Brk1 Bst2 Btk C1qa C1qb C1qc C1ql3 C3ar1 Cacnb3 Capn3 Casp8 Ccdc88b
Ccnd2 Ccr1 Cd14 Cd180 Cd33 Cd37 Cd52 Cd53 Cd68 Cd74 Cd84 Cd86 Cdc42se1 Cebpa Cfl1 Clec5a Cmklr1 Cmtm6 Cmtm7 Coro1a Cox6a1 Cpne4 Cpne6 Cpne9 Crhbp
Crybb1 Crym Csf1r Csf2rb2 Csf3r Cst3 Ctsc Ctsd Ctsh Ctss Ctsz Cx3cr1 Cyba Cyth4 Dapp1 Dgkz Dkk3 Dnah9 Dock2 Dock8 Dok1 Dusp6 Dynll1 Ecscr Elf4
Emc10 Emid1 Emx2 Epn1 Etv4 F11r F13a1 Fam131a Fcer1g Fcgr2b Fermt3 Fes Fgd2 Fjx1 Fkbp1b Fmnl3 Fxyd7 Gal3st4 Gna15 Gngt2 Golm1 Gpd1 Gpr183 Gpr34 Grap
Grn Gsdmd Gtf3a Gtpbp6 Havcr2 Hck Hcls1 Hexb Hhex Hk2 Hk3 Hopx Hpgd Icam1 Igfbp2 Ighd Ighm Ikzf1 Il10ra Il16 Il1r1 Il21r Il7r Inpp5d Iqgap2
Irf5 Irf8 Islr Itga8 Itgb2l Itgb5 Jpt1 Jun Kcnk6 Khdrbs3 Klhl6 Lag3 Lair1 Laptm5 Lat2 Lcp1 Lcp2 Ldha Lgals1 Lgals9 Limd2 Lims2 Lin7b Lpcat2 Lrrc25
Lsp1 Ltc4s Ly86 Lyl1 Lyn Maf Mafb Man2b1 Mas1 Maz Medag Mfng Mgl2 Mgp Mlxipl Mrc1 Msn Myd88 Myo1f Myo1g Myo5b Myof Nbl1 Ncf1 Ncf2
Ncf4 Nckap1l Neurl3 Nfam1 Nhp2 Nlrp3 Nptx2 Nptxr Nrn1 Nsmf Nupr1 Olfm1 Olfml2b Olfml3 P2ry12 P2ry13 P2ry6 Palm3 Parvg Pbk Pfpl Pik3ap1 Pla2g15 Plcb2 Plcg2
Plch2 Pld4 Plekhg5 Plekho1 Plppr2 Ppp1r18 Ppp1r1a Prkcg Prss12 Psd Ptafr Pter Ptgds Ptgs1 Ptms Ptpn18 Ptpn6 Ptprc Rab3d Rab3il1 Rac2 Rasal1 Rasal3 Rbp4 Rhoh
Rlbp1 Rn7sk Rnase4 Rpl22 Rpl29 Rras2 Rubcnl Rundc3a Samsn1 Sash3 Selenow Selplg Sh3bgrl3 Sla Slamf8 Slamf9 Slc11a1 Slc15a3 Slc25a22 Slc25a45 Slc2a5 Slc37a2 Slco2b1 Smoc2 Snca
Sp110 Spef1 Spi1 Spsb3 Sstr3 Stab1 Sting1 Stum Susd3 Syk Tbxas1 Tcap Tent5c Tgfb1 Tgfb1i1 Tgfbr1 Tgfbr2 Tgm2 Themis2 Thra Tifab Tle5 Tlr2 Tlr7 Tlr9
Tmed9 Tmem119 Tmem256 Tmem273 Tmem86a Tmsb4x Tnfaip8l2 Tnfrsf13b Top2a Tpst2 Traf3ip3 Trem2 Ttc9b Tuba1a Txnip Tyrobp Ubald2 Unc5a Unc93b1 Vav1 Vip Vsir Vwa3a Was Wdfy4
Wnt4 Ypel1 Zfp36 Zmat5 Znhit2 Zyx
